BRD-K87554792
Homo sapiens, Harmonizome dataset LINCS L1000 CMAP Chemical Perturbation Consensus Signatures

Set type: small molecule perturbation
Association: gene-small molecule associations by differential expression of gene following small molecule perturbation
Measurement: gene expression by L1000 assay

Increased expression (62):
MYBPC1, RAB3B, SPDEF, TPT1, CCP110, ZFR2, SERGEF, DCAF13, SCN5A, BEX4, EXOC2, ADAM5, ENTPD2, ASCL1, HS2ST1, CYP11A1, ENTREP1, GSTT2, RPS4Y1, SERPINB9, LPAR3, HLA-E, RPS7, FEV, ALPG,
NACA, HBZ, IL12A, SMARCA1, MYH2, VSTM4, RPL17, RPS29, MTA2, OR1A1, PSG6, HYAL4, RPL22, SRC, CST8, TNF, TBC1D4, RPSA, OR51E2, H1-4, PZP, PSMB3, B3GALNT1, ETS1, RPL31,
IFT140, KLK2, LGALS1, ARHGAP6, RIPPLY3, DRICH1, CHRNA2, PNKP, TYW2, MEF2C, BAIAP3, KLK3

Decreased expression (64):
- TLR4 (toll like receptor 4)
- PAICS (phosphoribosylaminoimidazole carboxylase and phosphoribosylaminoimidazolesuccinocarboxamide synthase)
- AXIN1 (axin 1)
- NAT2 (N-acetyltransferase 2)
- GNA14 (G protein subunit alpha 14)
- SHB (SH2 domain containing adaptor protein B)
- DEPDC1B (DEP domain containing 1B)
- LILRB4 (leukocyte immunoglobulin like receptor B4)
- PMM2 (phosphomannomutase 2)
- PDE1B (phosphodiesterase 1B)
- PLBD1 (phospholipase B domain containing 1)
- CD1D (CD1d molecule)
- UBE2C (ubiquitin conjugating enzyme E2 C)
- SLA (Src like adaptor)
- ZNF710 (zinc finger protein 710)
- CSF2RA (colony stimulating factor 2 receptor subunit alpha)
- STC1 (stanniocalcin 1)
- NOS2 (nitric oxide synthase 2)
- ACVR1B (activin A receptor type 1B)
- CD4 (CD4 molecule)
- MAPK7 (mitogen-activated protein kinase 7)
- CLOCK (clock circadian regulator)
- C5AR1 (complement C5a receptor 1)
- MS4A4A (membrane spanning 4-domains A4A)
- CHD9 (chromodomain helicase DNA binding protein 9)
- P2RY13 (purinergic receptor P2Y13)
- FAIM (Fas apoptotic inhibitory molecule)
- PPAT (phosphoribosyl pyrophosphate amidotransferase)
- MTHFD1 (methylenetetrahydrofolate dehydrogenase, cyclohydrolase and formyltetrahydrofolate synthetase 1)
- NFYC (nuclear transcription factor Y subunit gamma)
- CASP5 (caspase 5)
- ARHGAP45 (Rho GTPase activating protein 45)
- AFG2B (AAA ATPase AFG2B)
- CD68 (CD68 molecule)
- DNMBP (dynamin binding protein)
- MRM2 (mitochondrial rRNA methyltransferase 2)
- GLYR1 (glyoxylate reductase 1 homolog)
- CD180 (CD180 molecule)
- AQP9 (aquaporin 9)
- HADHA (hydroxyacyl-CoA dehydrogenase trifunctional multienzyme complex subunit alpha)
- DEPDC5 (DEP domain containing 5, GATOR1 subcomplex subunit)
- DNAJC12 (DnaJ heat shock protein family (Hsp40) member C12)
- TRPV1 (transient receptor potential cation channel subfamily V member 1)
- FLVCR2 (FLVCR choline and putative heme transporter 2)
- SLC39A1 (solute carrier family 39 member 1)
- TMEM45A (transmembrane protein 45A)
- SLC3A1 (solute carrier family 3 member 1)
- GLCE (glucuronic acid epimerase)
- KDELR2 (KDEL endoplasmic reticulum protein retention receptor 2)
- ITGAX (integrin subunit alpha X)
- TNFRSF11A (TNF receptor superfamily member 11a)
- RASGRP1 (RAS guanyl releasing protein 1)
- TLK2 (tousled like kinase 2)
- WDR7 (WD repeat domain 7)
- ARSL (arylsulfatase L)
- LHX1 (LIM homeobox 1)
- F8 (coagulation factor VIII)
- TLR8 (toll like receptor 8)
- GDI1 (GDP dissociation inhibitor 1)
- ADCY3 (adenylate cyclase 3)
- CCRL2 (C-C motif chemokine receptor like 2)
- KLHL25 (kelch like family member 25)
- TCF25 (TCF25 ribosome quality control complex subunit)
- SYNCRIP (synaptotagmin binding cytoplasmic RNA interacting protein)
